# Increased ligand resistance in BV-2, Interferon gamma 10.0 units/mL

Organism: Mus musculus
Source: BioGRID ORCS
Library: Brie (mouse) (CRISPRn, knockout, Cas9)
Format: Pool, positive selection
Genes scored: 1536
Analysis: STARS
Hit criterion: Score.1 (STARS Score) > 0.0 AND Score.2 (FDR) < 0.1
Study: Orvedahl A (2019), PMID 31346084

This CRISPR screen identified genes that showed resistance to interferon gamma (STARS analysis at FDR < 10%) and none that showed increased sensitivity.|The authors note the following: p-value=0 means <5.97728631202e-06, FDR=0 means <0.00131158739647

Hits (14):
- Ifngr1 (interferon gamma receptor 1): STARS Score 10.6
- Acod1 (aconitate decarboxylase 1): STARS Score 9.96
- Jak1 (Janus kinase 1): STARS Score 8.51
- Oxct1 (3-oxoacid CoA transferase 1): STARS Score 8.25
- Ifngr2 (interferon gamma receptor 2): STARS Score 7.69
- Jak2 (Janus kinase 2): STARS Score 7.47
- Slc25a16 (solute carrier family 25 (mitochondrial carrier, Graves disease autoantigen), member 16): STARS Score 6.97
- Stat1 (signal transducer and activator of transcription 1): STARS Score 6.19
- Itgb1 (integrin beta 1 (fibronectin receptor beta)): STARS Score 5.59
- Adam10 (a disintegrin and metallopeptidase domain 10): STARS Score 5.17
- Adamts16 (ADAM metallopeptidase with thrombospondin type 1 motif 16): STARS Score 5.07
- Snx17 (sorting nexin 17): STARS Score 5.03
- Cd47 (CD47 antigen (Rh-related antigen, integrin-associated signal transducer)): STARS Score 4.66
- Wdr20 (WD repeat domain 20): STARS Score 4.54

Cells: BV-2 (Microglial Cell Line)
Setup: Ligand Exposure, 7 Days, Interferon gamma 10.0 units/mL
Phenotype: cell proliferation
